BRD-K20755323_-666_VCAP_6.0_h_40.0_um
Homo sapiens, Harmonizome dataset LINCS L1000 CMAP Signatures of Differentially Expressed Genes for Small Molecules

Set type: small molecule perturbation
Association: gene-small molecule associations by differential expression of gene following small molecule perturbation
Measurement: gene expression by L1000 assay

Increased expression (146):
- 1060P11.3
- AARS1 (alanyl-tRNA synthetase 1)
- ABCC3 (ATP binding cassette subfamily C member 3)
- ABCG1 (ATP binding cassette subfamily G member 1)
- ADAP2 (ArfGAP with dual PH domains 2)
- ADM (adrenomedullin)
- AKR1C1 (aldo-keto reductase family 1 member C1)
- AKR1C2 (aldo-keto reductase family 1 member C2)
- AKR1C3 (aldo-keto reductase family 1 member C3)
- AMIGO2 (adhesion molecule with Ig like domain 2)
- AP2B1 (adaptor related protein complex 2 subunit beta 1)
- ARHGEF2 (Rho/Rac guanine nucleotide exchange factor 2)
- ASNS (asparagine synthetase (glutamine-hydrolyzing))
- ASPN (asporin)
- ASS1 (argininosuccinate synthase 1)
- ATF3 (activating transcription factor 3)
- ATF4 (activating transcription factor 4)
- ATP2B1 (ATPase plasma membrane Ca2+ transporting 1)
- BTG1 (BTG anti-proliferation factor 1)
- CA2 (carbonic anhydrase 2)
- CARS1 (cysteinyl-tRNA synthetase 1)
- CBS (cystathionine beta-synthase)
- CCPG1 (cell cycle progression 1)
- CD163 (CD163 molecule)
- CD55 (CD55 molecule (Cromer blood group))
- CEBPB (CCAAT enhancer binding protein beta)
- CEBPG (CCAAT enhancer binding protein gamma)
- CHAC1 (ChaC glutathione specific gamma-glutamylcyclotransferase 1)
- CLIC4 (CLIC family member 4)
- CNPY3 (canopy FGF signaling regulator 3)
- CRLF1 (cytokine receptor like factor 1)
- CTH (cystathionine gamma-lyase)
- CTSE (cathepsin E)
- CXCL8 (C-X-C motif chemokine ligand 8)
- CYP1A1 (cytochrome P450 family 1 subfamily A member 1)
- CYP1B1 (cytochrome P450 family 1 subfamily B member 1)
- DDIT3 (DNA damage inducible transcript 3)
- DDIT4 (DNA damage inducible transcript 4)
- DEPP1 (DEPP autophagy regulator 1)
- DNAJB9 (DnaJ heat shock protein family (Hsp40) member B9)
- DSP (desmoplakin)
- DST (dystonin)
- DUSP1 (dual specificity phosphatase 1)
- DUSP6 (dual specificity phosphatase 6)
- EIF4EBP1 (eukaryotic translation initiation factor 4E binding protein 1)
- EIF5 (eukaryotic translation initiation factor 5)
- EPCAM (epithelial cell adhesion molecule)
- EPRS1 (glutamyl-prolyl-tRNA synthetase 1)
- EPS8 (EGFR pathway substrate 8, signaling adaptor)
- FKBP14 (FKBP prolyl isomerase 14)
- FNDC3B (fibronectin type III domain containing 3B)
- FOXO3 (forkhead box O3)
- FRY (FRY microtubule binding protein)
- FTH1 (ferritin heavy chain 1)
- GARS1 (glycyl-tRNA synthetase 1)
- GCLC (glutamate-cysteine ligase catalytic subunit)
- GCLM (glutamate-cysteine ligase modifier subunit)
- GFPT1 (glutamine--fructose-6-phosphate transaminase 1)
- GRB10 (growth factor receptor bound protein 10)
- GTPBP2 (GTP binding protein 2)
- GUSBP11 (GUSB pseudogene 11)
- HAMP (hepcidin antimicrobial peptide)
- HBB (hemoglobin subunit beta)
- HERPUD1 (homocysteine inducible ER protein with ubiquitin like domain 1)
- HEY1 (hes related family bHLH transcription factor with YRPW motif 1)
- HMOX1 (heme oxygenase 1)
- HSP90B1 (heat shock protein 90 beta family member 1)
- HSPA13 (heat shock protein family A (Hsp70) member 13)
- HSPA1A (heat shock protein family A (Hsp70) member 1A)
- HSPA5 (heat shock protein family A (Hsp70) member 5)
- HSPA6 (heat shock protein family A (Hsp70) member 6)
- HYOU1 (hypoxia up-regulated 1)
- IARS1 (isoleucyl-tRNA synthetase 1)
- ID1 (inhibitor of DNA binding 1)
- IFRD1 (interferon related developmental regulator 1)
- IGFBP3 (insulin like growth factor binding protein 3)
- IGKC (immunoglobulin kappa constant)
- IGL (immunoglobulin lambda locus)
- JCHAIN (joining chain of multimeric IgA and IgM)
- JUN (Jun proto-oncogene, AP-1 transcription factor subunit)
- KLF4 (KLF transcription factor 4)
- KLF6 (KLF transcription factor 6)
- LARP6 (La ribonucleoprotein 6, translational regulator)
- MAN1A1 (mannosidase alpha class 1A member 1)
- MAP1B (microtubule associated protein 1B)
- MARS1 (methionyl-tRNA synthetase 1)
- MDFIC (MyoD family inhibitor domain containing)
- ME1 (malic enzyme 1)
- MT1M (metallothionein 1M)
- MTHFD2 (methylenetetrahydrofolate dehydrogenase (NADP+ dependent) 2, methenyltetrahydrofolate cyclohydrolase)
- MXI1 (MAX interactor 1, dimerization protein)
- NEAT1 (nuclear paraspeckle assembly transcript 1)
- NIBAN1 (niban apoptosis regulator 1)
- NQO1 (NAD(P)H quinone dehydrogenase 1)
- NQO2 (N-ribosyldihydronicotinamide:quinone dehydrogenase 2)
- NUCB2 (nucleobindin 2)
- NUPR1 (nuclear protein 1, transcriptional regulator)
- P3H2 (prolyl 3-hydroxylase 2)
- PCK2 (phosphoenolpyruvate carboxykinase 2, mitochondrial)
- PIR (pirin)
- PLAAT3 (phospholipase A and acyltransferase 3)
- PLBD1 (phospholipase B domain containing 1)
- PLIN2 (perilipin 2)
- PPARG (peroxisome proliferator activated receptor gamma)
- PPIB (peptidylprolyl isomerase B)
- PSAT1 (phosphoserine aminotransferase 1)
- RGS1 (regulator of G protein signaling 1)
- RGS2 (regulator of G protein signaling 2)
- RHOB (ras homolog family member B)
- RND3 (Rho family GTPase 3)
- RPL10 (ribosomal protein L10)
- S100P (S100 calcium binding protein P)
- SARS1 (seryl-tRNA synthetase 1)
- SDF2L1 (stromal cell derived factor 2 like 1)
- SEL1L3 (SEL1L family member 3)
- SERPINA1 (serpin family A member 1)
- SERPINA3 (serpin family A member 3)
- SHMT2 (serine hydroxymethyltransferase 2)
- SLC1A4 (solute carrier family 1 member 4)
- SLC38A1 (solute carrier family 38 member 1)
- SLC3A2 (solute carrier family 3 member 2)
- SLC7A11 (solute carrier family 7 member 11)
- SLC7A5 (solute carrier family 7 member 5)
- SLC7A7 (solute carrier family 7 member 7)
- STC2 (stanniocalcin 2)
- TARS1 (threonyl-tRNA synthetase 1)
- TBL1X (transducin beta like 1 X-linked)
- TES (testin LIM domain protein)
- TGFA (transforming growth factor alpha)
- TGFBI (transforming growth factor beta induced)
- TLE1 (TLE family member 1, transcriptional corepressor)
- TNFAIP6 (TNF alpha induced protein 6)
- TPBG (trophoblast glycoprotein)
- TPD52L1 (TPD52 like 1)
- TRIB3 (tribbles pseudokinase 3)
- TSC22D3 (TSC22 domain family member 3)
- TXNRD1 (thioredoxin reductase 1)
- VEGFA (vascular endothelial growth factor A)
- VSIG4 (V-set and immunoglobulin domain containing 4)
- WARS1 (tryptophanyl-tRNA synthetase 1)
- WSB1 (WD repeat and SOCS box containing 1)
- XBP1 (X-box binding protein 1)
- XPOT (exportin for tRNA)
- YARS1 (tyrosyl-tRNA synthetase 1)
- YBX3 (Y-box binding protein 3)
- ZFAND5 (zinc finger AN1-type containing 5)

Decreased expression (67):
- GPX1 (glutathione peroxidase 1)
- BIRC5 (baculoviral IAP repeat containing 5)
- AURKA (aurora kinase A)
- CDC20 (cell division cycle 20)
- PSRC1 (proline and serine rich coiled-coil 1)
- FASTKD5 (FASTK mitochondrial RNA regulator 5)
- CKS2 (CDC28 protein kinase regulatory subunit 2)
- CCNA2 (cyclin A2)
- CCN1 (cellular communication network factor 1)
- SERPINB9 (serpin family B member 9)
- POLR2L (RNA polymerase II, I and III subunit L)
- DDX3Y (DEAD-box helicase 3 Y-linked)
- GBP1 (guanylate binding protein 1)
- CNP (2',3'-cyclic nucleotide 3' phosphodiesterase)
- PRKCA (protein kinase C alpha)
- KRT4 (keratin 4)
- DHCR24 (24-dehydrocholesterol reductase)
- EIF1AY (eukaryotic translation initiation factor 1A Y-linked)
- NDC80 (NDC80 kinetochore complex component)
- TACC3 (transforming acidic coiled-coil containing protein 3)
- NT5DC2 (5'-nucleotidase domain containing 2)
- PPIH (peptidylprolyl isomerase H)
- LDLR (low density lipoprotein receptor)
- PTGDS (prostaglandin D2 synthase)
- BUB1 (BUB1 mitotic checkpoint serine/threonine kinase)
- CD9 (CD9 molecule)
- UBE2S (ubiquitin conjugating enzyme E2 S)
- FBLN1 (fibulin 1)
- ASPM (assembly factor for spindle microtubules)
- C1orf116 (chromosome 1 open reading frame 116)
- EBP (EBP cholestenol delta-isomerase)
- LDHB (lactate dehydrogenase B)
- INSIG1 (insulin induced gene 1)
- PRKCD (protein kinase C delta)
- SPRR1B (small proline rich protein 1B)
- TAX1BP3 (Tax1 binding protein 3)
- DLGAP5 (DLG associated protein 5)
- S100A9 (S100 calcium binding protein A9)
- IDI1 (isopentenyl-diphosphate delta isomerase 1)
- NCAPD3 (non-SMC condensin II complex subunit D3)
- CALM1 (calmodulin 1)
- FNBP1 (formin binding protein 1)
- MCM4 (minichromosome maintenance complex component 4)
- NPY (neuropeptide Y)
- LRIG1 (leucine rich repeats and immunoglobulin like domains 1)
- B3GNT1
- CD81 (CD81 molecule)
- CCNE2 (cyclin E2)
- NCAPG (non-SMC condensin I complex subunit G)
- PTTG1 (PTTG1 regulator of sister chromatid separation, securin)
- PCNA (proliferating cell nuclear antigen)
- JADE2 (jade family PHD finger 2)
- CDC25A (cell division cycle 25A)
- CCNF (cyclin F)
- KNG1 (kininogen 1)
- CAST (calpastatin)
- PLAU (plasminogen activator, urokinase)
- HMGCS1 (3-hydroxy-3-methylglutaryl-CoA synthase 1)
- ALDH1A3 (aldehyde dehydrogenase 1 family member A3)
- IGF2BP3 (insulin like growth factor 2 mRNA binding protein 3)
- PTGER4 (prostaglandin E receptor 4)
- KIF20A (kinesin family member 20A)
- MME (membrane metalloendopeptidase)
- GTSE1 (G2 and S-phase expressed 1)
- RAB4A (RAB4A, member RAS oncogene family)
- NDUFB1 (NADH:ubiquinone oxidoreductase subunit B1)
- UBR7 (ubiquitin protein ligase E3 component n-recognin 7)
